Organism: Homo sapiens
Source: Enrichr library HDSigDB Human 2021
Set type: gene signatures collected for Huntington's disease research
Resource: https://www.hdinhd.org/

Genes (914):
AASDHPPT, ABCC10, ABCC8, ABLIM1, ABLIM3, ABR, ACAP2, ACBD3, ACOT13, ACVR2B, ADAM11, ADAM22, ADAM23, ADARB1, ADGRB2, ADNP, ADORA1, AFF2, AHDC1, AHSA2P, AIFM1, AIMP1, AKAP9, ALCAM, ALDOC,
AMT, ANAPC13, ANK1, ANK3, ANKRD12, ANKRD17, ANKRD28, ANKRD6, AP1S1, AP2A2, APC2, APP, AQR, ARF3, ARFGAP2, ARHGAP29, ARHGAP32, ARHGEF4, ARID3A, ARID4A, ARIH2, ARMC8, ARMCX4, ARNT2, ART3,
ARVCF, ASB1, ASGR1, ASPHD1, ATAD2B, ATG4B, ATP11B, ATP2A3, ATP5MC1, ATP6V0E2, ATP6V1G2, ATP7B, ATRX, ATXN1, ATXN2L, B4GALT2, BAP1, BAZ2A, BAZ2B, BBIP1, BCL11A, BCL6, BCL9, BDH1, BICD1,
BICRAL, BMI1, BOLA2, BOLA2B, BRD1, BRD8, BRME1, BRSK2, BTBD3, BTG1, BUB3, C2CD2, C2CD5, CA7, CA9, CABIN1, CACNA1A, CACNB1, CAD, CADM1, CALB2, CAMK1, CAMK2B, CAMK4, CAMKK2,
CAND2, CAPN15, CAPN7, CAPRIN1, CARS1, CBFA2T3, CBLB, CBLN1, CBX1, CCDC6, CCDC85B, CCNG2, CCNI, CCNT2, CCT4, CCT7, CD200, CDC14B, CDC14C, CDC23, CDC42BPA, CDC7, CDH15, CDH18, CDH2,
CDH22, CDH4, CDH8, CDIPT, CDK13, CDK8, CDKL5, CDKN1B, CDKN2D, CDR1, CDR2L, CEL, CELF1, CELSR2, CEP170, CEP57, CGRRF1, CHD9, CHGB, CHN2, CHRD, CHRNA3, CHST1, CHTOP, CIC,
CIT, CKMT1A, CKMT1B, CLASP1, CLGN, CLIP1, CLK1, CLOCK, CLSTN3, CNBP, CNOT2, CNTN1, CNTN6, COBL, COG2, COL11A1, COL13A1, COL9A2, COMMD3-BMI1, COX20, COX4I1, COX6A1, CPSF4, CPT1B, CREB1,
CRHR1, CRTAM, CRTC1, CRY1, CRYM, CSDC2, CSNK1A1, CSNK1G2, CSPG5, CTBP2, CTCF, CTNNA1, CTNNA2, CUX1, DAO, DCP2, DCTN6, DDN, DDX39B, DEK, DENND2B, DENND4A, DFFB, DGKD, DGKG,
DHX15, DHX29, DHX30, DHX9, DICER1, DIDO1, DIS3, DLGAP2, DLGAP4, DMTF1, DMTN, DNAH7, DNAJC9, DNAL4, DNM3, DNMT1, DOP1B, DPY19L1, DPYSL4, DSCAM, DTNB, DUSP7, DYRK1A, E2F3, EDRF1,
EED, EFNB3, EGFL8, EHD1, EIF1AX, EIF1AY, EIF3D, EIF4B, EIF5B, ELAVL1, ELF2, ELK1, ELP1, EMID1, EN2, EPB41L1, EPHB1, EPHB3, EPHB6, EPM2AIP1, ERC1, ERCC3, ERI3, ERP44, ETFB,
ETV1, EXOSC10, EXPH5, EXTL3, EZH1, F12, FABP7, FAIM2, FAM110B, FAM193A, FANCC, FANCG, FANCL, FAT2, FDXR, FGF5, FGF9, FGFR1, FKBP1B, FKBP4, FLRT2, FLT3, FMR1, FNBP1, FNBP4,
FOXG1, FOXJ2, FOXJ3, FOXN3, FOXO3, FRY, FSCN1, FUBP1, FUT9, FZD7, GABARAPL1, GABARAPL2, GABARAPL3, GABRA2, GABRA5, GABRA6, GABRD, GARRE1, GCC2, GGH, GLCE, GNA11, GNAZ, GNB2, GNB3,
GNE, GNRH1, GPATCH8, GPLD1, GPR176, GRAMD1B, GREB1, GRHPR, GRIA2, GRIK2, GRIN1, GRIN2C, GRM1, GRM5, GSE1, GTF3C2, GUCY1B1, H1-0, H2AZ2, H3-3A, H3-5, H4C1, H4C11, H4C12, H4C13,
H4C14, H4C15, H4C16, H4C2, H4C3, H4C4, H4C5, H4C6, H4C8, H4C9, HARS2, HECTD4, HELZ, HIPK1, HLTF, HNRNPA1, HNRNPA1L2, HNRNPA1L3, HNRNPA3, HNRNPDL, HNRNPH3, HNRNPM, HNRNPU, HOMER3, HRH1,
HS3ST1, HSF2, HSPB2, HTATSF1, ICAM5, IFT20, IGSF3, IL11, IL16, ILF3, IMP4, ING3, INPP5J, INSM1, INTS10, IP6K1, ITPA, ITPK1, ITSN2, JAKMIP2, JARID2, JMJD1C, JRK, KAT6A, KAT7,
KAT8, KATNB1, KAZN, KCNA1, KCNAB2, KCND1, KCND2, KCND3, KCNF1, KCNH2, KCNJ12, KCNJ18, KCNJ3, KCNJ4, KCNK1, KCTD2, KDM4C, KDM5B, KHDC4, KHDRBS1, KIAA0513, KIDINS220, KLF7, KLHL21, KLHL4,
KMT2A, KRT33A, L1CAM, L3MBTL1, LAGE3, LCAT, LHX1, LHX2, LIN37, LINC02210-CRHR1, LMNB1, LMO3, LPCAT3, LRCH1, LRRC37A, LRRC37A2, LRRC37A3, LRRC37B, LSM14A, LUC7L3, LYRM9, LYST, MAB21L1, MADD, MAGI1,
MAGI2, MAML1, MAN2A1, MAP3K1, MAP3K10, MAP3K12, MAP3K4, MAP7, MAPK6, MAPK8IP1, MAPK9, MAPKBP1, MARCHF6, MARCHF7, MARK3, MAST3, MATK, MAU2, MAX, MCF2L, ME1, MECP2, MED13L, MED6, MEIS1,
METTL18, METTL3, MFAP3, MFN2, MICAL3, MICU2, MID1, MID2, MINAR1, MINDY2, MIR124-1, MIR124-1HG, MMD, MMP24, MORC3, MPHOSPH9, MPP3, MSANTD3-TMEFF1, MTA1, MTCL1, MTCL2, MTERF4, MTF2, MTMR3, MTMR4,
MTSS1, MUTYH, MYL6B, MYT1, N4BP2L2, NAB1, NAB2, NAGPA, NCOA2, NCOA6, NDN, NDUFA6, NDUFAF3, NDUFB5, NDUFB8, NDUFS5, NELFA, NEUROD1, NFATC2IP, NFIA, NFIB, NFX1, NGDN, NHLH2, NIPAL3,
NIPBL, NKTR, NLGN1, NME5, NOAZFP, NONO, NOP14, NOVA1, NPAS2, NPEPPS, NPFF, NPR2, NPTX1, NR2C1, NREP, NRG2, NRGN, NRIP1, NRXN3, NSMAF, NUDT21, NUP153, NUP205, NUP42, NUP50,
OAT, OAZ2, OGG1, OGT, OMG, OSBPL2, OXSR1, P2RX4, PAF1, PAFAH1B3, PAK3, PAK5, PALM, PAN2, PANK3, PAPOLA, PARD6A, PARP2, PATJ, PAX6, PAXIP1, PCBP3, PCBP4, PCCA, PCDH8,
PCDH9, PCDHA9, PCF11, PCGF3, PCMTD2, PDE2A, PDE3B, PDE4DIP, PDE8B, PDIA2, PDK2, PDZK1, PDZK1P1, PEBP1, PGAM2, PHC2, PHF2, PHF21A, PHF24, PHF3, PHIP, PHKA2, PHTF1, PI4KB, PIAS2,
PIK3R3, PIKFYVE, PISD, PJA2, PKD1, PKIG, PKN2, PLA2R1, PLCB1, PLCB4, PLCG1, PLCH2, PLCL1, PLD2, PLEKHA6, PLPP2, PLPPR4, PMS1, PMS2, PNISR, PNN, POGZ, POLB, POLE, POLE3,
POLR2B, POLR2H, POU2F1, PPFIA1, PPFIA4, PPIP5K1, PPM1H, PPP1CC, PPP2R5B, PPP6R1, PPP6R2, PPT2, PQBP1, PRKAR2B, PRKCA, PRKCQ, PROX1, PRP4K, PRPF3, PRPF40A, PRPS1, PRPSAP2, PRRC2B, PRUNE2, PSD,
PSD3, PSIP1, PSMB7, PTPN2, PTPN20, PTPN4, PTPRN2, PTPRO, PTPRR, PUM2, PURA, PVALB, PYROXD1, RABEPK, RABGAP1, RABGGTB, RAD52, RAF1, RALGAPA1, RALGDS, RALYL, RANBP2, RANGAP1, RAPGEF5, RBCK1,
RBFOX2, RBM10, RBM14, RBM14-RBM4, RBM39, RBM4, RBM5, RCE1, RCHY1, REEP5, RELN, REV3L, RFC3, RFC4, RGP1, RGS11, RHOBTB2, RIMBP2, RIMS1, RIPOR2, RIT2, RMND5A, RNF103, RNF114, RNF115,
RNF144A, ROR1, RPL22, RRAGD, RRM1, RRN3, RRN3P2, RSBN1, RSL1D1, RTN2, RUNDC3B, RUNX1T1, RYBP, SACS, SAFB, SAFB2, SAMD14, SAMD4A, SART1, SART3, SBF1, SCAF11, SCGN, SCN2A, SCRN1,
SEC14L5, SEL1L3, SEMA6C, SENP6, SEPHS1, SERBP1, SETBP1, SETD1A, SETDB1, SETX, SF1, SFI1, SFXN3, SGSM2, SH3BGR, SH3GL3, SHC3, SHMT1, SIAH1, SLC1A6, SLC20A1, SLC22A5, SLC26A2, SLC35A1, SLC36A1,
SLC39A6, SLC6A7, SLC7A6, SMAD1, SMAD3, SMAD4, SMARCD2, SMC1A, SMC3, SMC5, SMCHD1, SMG1, SMG7, SMIM10L1, SMNDC1, SMPD4, SNED1, SNN, SNPH, SNRK, SNRNP40, SNRPA1, SNRPN, SNURF, SOCS5,
SOCS6, SOD1, SORCS3, SOX5, SPARCL1, SPECC1L, SPEN, SPOCK1, SPRY2, SPTB, SRGAP2, SRRM1, SRSF1, SRSF10, SRSF11, SRSF3, SS18L1, ST18, ST7, ST8SIA5, STAG1, STAG2, STK10, STK11, STOML1,
STON1, STON1-GTF2A1L, STXBP5L, SUN1, SUSD6, SUZ12, SYNE1, SYNE2, SYNGR4, SYNJ2, SYNM, SYT2, SYT5, TAF2, TAF5L, TARBP2, TBC1D9, TBP, TCERG1, TCFL5, TECR, TENM1, TENM4, TERF1, TFAP2A,
TFAP2B, TFDP1, TFDP3, THUMPD1, THY1, TIAL1, TIAM1, TIMP4, TLE2, TLL1, TLN2, TMCC1, TMEFF1, TMEM268, TMOD1, TNFRSF25, TNRC6B, TOB2, TOP2B, TOPORS, TP53I11, TPD52, TPM2, TRAPPC8, TRDMT1,
TRIM3, TRIM32, TRIM33, TRIM9, TRIO, TSPAN3, TSPOAP1, TSTD2, TUBB4A, TULP3, TUT4, U2SURP, UBA2, UBE2I, UBE4A, UBN1, UBR2, UBTF, UNC5B, UPF1, UPF3A, UROS, USP1, USP24, USP32,
USP33, USP6, USP9Y, UTP18, UTP20, VAMP4, VGF, VPS13A, VPS13D, VPS26A, VPS4B, WAPL, WASF1, WASF3, WASHC2A, WASHC2C, WDR47, WNT10B, WSCD1, XPO1, XRCC5, YKT6, YME1L1, YTHDC1, YTHDC2,
YWHAQ, ZBTB14, ZBTB18, ZBTB35, ZC3H14, ZC3H4, ZCCHC14, ZDHHC17, ZFC3H1, ZFR2, ZIC1, ZIC2, ZIC3, ZMYND11, ZNF117, ZNF148, ZNF248, ZNF250, ZNF266, ZNF318, ZNF451, ZNF490, ZNF518A, ZNF536, ZNF561,
ZNF562, ZNF595, ZNF670, ZNF708, ZNF716, ZNF718, ZNF726, ZNF728, ZNF732, ZNF821, ZNF90, ZP2, ZSCAN26, ZZZ3

Gene set: Cerebellum Coexpressed Gene Module PMID17101986
Study: PMID:17101986
